# NPSR1

Organism: Homo sapiens
Source: Harmonizome dataset LINCS L1000 CMAP CRISPR Knockout Consensus Signatures
Set type: gene perturbation
Association: gene-gene associations by differential expression of gene A following perturbation of gene B
Measurement: gene expression by L1000 assay

Increased expression (249):
IFI27, GNAS, MX1, ISG15, EGFL6, IFIT1, RRAGA, IFI44, G0S2, CYP4B1, IFI44L, GJA1, IFI6, SERPINA1, FABP4, TNNC1, SCNN1A, HS2ST1, H2BC5, LGALS3BP, INHBA, TSPAN7, DKK1, ISG20, ASS1,
CD200, EMP1, MAGEA3, SNAI2, RGCC, TRIM22, FN1, MXRA5, LAMP3, GREB1, CDKN1A, PLIN2, HSPH1, KRT19, CHAC1, IFITM1, COL15A1, CKM, SERPINB2, CD55, TGFB3, STC1, AKR1C2, HMOX1, GADD45A,
PCP4, TNIP1, VEGFA, OAS1, AOC3, MFAP4, DNAJA1, IRF9, AKR1C3, PTGS2, TTN, ACTA1, MYL2, TNNT1, CST1, OAS2, HSPA1A, HSPB8, SH3GLB1, FHL1, IRF7, FHL2, ANXA1, ASPN, CHKB,
GPRC5A, OGN, PRAME, WARS1, SMPX, PRSS23, RIGI, PMAIP1, NIBAN1, SEMA3B, MMP11, IL1B, IGFBP2, CD93, TAP1, SAMD9, PIGP, C3, SERPINA5, TGFBI, AKR1C1, ATP2A2, WFDC2, APOD, BCAT1,
MAGEA12, DHRS2, ARG2, SLC38A1, MICAL2, WDR26, KLHL41, DES, LAMB3, ATP6V1D, ECM1, OXA1L, MECOM, PCOLCE, GLUL, SCGB2A1, CFB, SPATS2L, ATF3, TFPI2, ALOX5, ANXA3, CFI, FILIP1L, TM4SF1,
SST, SERPINB8, RSAD2, BCL2L2, SH3BGR, NPY1R, CLEC2B, UCP2, AREG, NEU1, AMOTL2, IGFBP5, PEG10, SLC7A11, SIRT3, LAMB1, IFIT3, H2AC6, OAS3, COL5A2, MYO1B, TUG1, STC2, HSPA4, SERPINH1,
CEACAM1, SP100, MAP1LC3B, NID1, MMP10, CCNA1, VSNL1, IGF1, MYL1, CILP, ZDHHC11, S100A10, UBE2L6, FBLN1, ADM, MYBPC1, FMOD, POSTN, SLC2A5, PIEZO2, GRK5, CLIC5, IRS1, TPBG, ZNF281,
FXYD3, KANK1, TIPARP, MVP, CADM1, PSMB8, CCL20, SOX4, SRPX, DNAJB2, LOXL1, SFTPD, RTCA, ASNS, EHD3, KRT5, XIC, IL1A, MSX1, MT1M, SAMD4A, KRT8, DNAJB6, C14orf132, SLPI,
CEBPB, ACTN2, CXCL10, CRISPLD2, USP25, TNNC2, TIMP1, INHBB, SLC35E3, ACTA2, MFAP5, PRSS8, SEC14L1, GNG5, MX2, ZNF195, CCNA2, JAK1, PRDX6, LGALS13, MDM2, KYNU, IL6, OLFML3, MNAT1,
KRT6A, IFI16, BTG2, CSRP3, EIF4A2, ZNF706, LRRFIP1, CXCL11, SCUBE2, SARS1, LRRC17, LAMA3, INAVA, DYNLL1, ATP1A2, GOT1, RRAS2, ADCY1, TICAM1, FBXL12, ANTXR1, WIF1, CHST15, TNFRSF10B

Decreased expression (249):
SSBP2, CDCA4, FIS1, MAP7, RPS4Y1, HMGB2, PLK1, AKAP8, SLC4A4, LEPR, SRGN, PRG2, CLC, CLU, LTF, TMEM45A, TYRP1, CHI3L1, DACH1, WASHC4, AUTS2, RBM3, DCXR, LRIG1, SLC37A4,
PDZK1IP1, TSPO, KIF20A, IKBKE, TOX3, SLC27A2, INSIG1, GALNT7, ZBTB20, GATM, NANOG, HOXC6, UBE2S, MBL2, PRC1, JADE1, PPA2, RPS6KA5, ANP32E, MAP3K5, MCUB, NUSAP1, NPM3, GTSE1, CDC20,
CHEK2, DLGAP5, AKR7A2, KIF4A, NFASC, CBX3, CCNF, ELOVL6, EFNB2, ASF1B, LARS1, RLIG1, PTPRZ1, F12, BIRC5, ARB2A, WDR7, NR1D2, ATP8B1, NMT2, LBR, ACAT2, NTS, KAZN, ENO1,
CDH3, TARP, AURKA, ST3GAL5, HMGCS2, GAL, ABCC4, YKT6, RAPSN, CTSW, TNIK, LIMCH1, MAN1C1, CTBP2, HPF1, P4HB, AMD1, PRKACB, CRYBG3, SPINK2, TMC5, RRM1, MDC1, F2R, ZDHHC6,
PRR11, TACC3, SUZ12, TMPO, ARG1, TCFL5, RGS1, BEX3, FABP7, CTSG, IQGAP2, FASN, PRDX2, STXBP2, RNASE2, HACL2, FTO, KAT7, PROS1, ZNF274, DEK, VNN1, RFC2, SUV39H1, CALR,
PRKAR2B, H2AX, CGA, PDZD8, TECR, USP1, APOC2, KIF1B, LORICRIN, SGMS1, SUCLG2, SLC29A1, ATP8A1, UBE2C, SOX9, DCT, RARRES1, MYCN, AZF1, UGT2B28, XPNPEP1, HAL, ARHGAP19, KLHL21, GINS2,
DTYMK, VRK1, BSPRY, DBF4, GPM6A, RNASE3, ECHDC2, BLM, TMEM106C, HADHA, LIG1, LSM4, EHHADH, PUF60, CALML5, RASSF1, CDCA3, GCA, OIP5, QKI, CLDN8, VCAM1, DDHD2, CXCL14, B3GNT1,
BASP1, SNRPG, THUMPD1, RPA3, NCAPG2, PRKDC, CBR3, HNRNPH1, INSM1, WWOX, RAB20, MCM7, USP48, SNRNP40, CYB5A, ZBTB24, AZU1, ZNF721, NCAPD2, FOXM1, FBXO3, PF4, SFPQ, MYB, ID4,
PTPRN2, NTRK2, UGT2B15, MMP12, KIF15, HMBS, TMEM168, POLD2, JMJD6, MYLK, FOXC1, TOP2B, HPGD, ANKRD10, KRT20, SEC63, DEGS1, FLOT2, GLB1, PAFAH1B3, NARF, CYP2C9, RAD21, TBC1D5, ACTR6,
SPCS3, DHCR7, HAUS2, DIMT1, ING3, CTNNAL1, PRPS1, FRAT2, SRSF3, ENC1, CENPU, BCL11A, HOPX, DDX39A, CNR1, RCAN1, HNRNPL, AKR1B1, ITGB3BP, LONP2, KIFC1, GLTP, DSC1, EXOSC9

Link: https://ncbi.nlm.nih.gov/gene/387129
